Organism: Mus musculus (genes given as human orthologs)
Source: Harmonizome dataset RummaGEO Gene Perturbation Signatures
Set type: gene perturbation
Association: gene-gene perturbation associations by differential expression of genes across RNA-seq samples from NCBI GEO
Measurement: gene expression by RNA-seq

Increased expression (299):
ABCD3, ABCG5, ABLIM2, ACE2, ACTR2, ADAM10, ADAR, ADGRA1, AGR2, AGT, AIF1L, ALDOA, ANXA5, APLP1, APOBR, ASB11, ASXL3, ATOH1, ATP4A, ATP6AP1, ATP6V0D1, ATP6V1A, B3GALT5, B4GALNT2, B4GALNT3,
BACE2, BASP1, BDH1, BEST2, BST2, BTBD17, BUB1, C16orf46, C1QTNF6, C2CD4A, C7orf57, CALHM6, CAPN5, CAPN9, CCL20, CCL28, CCL5, CCNJ, CCSER2, CD164, CD2AP, CDA, CDH17, CDKN2B, CFTR,
CHIT1, CHODL, CHST13, CIB1, CLDN3, CLEC5A, CLIC1, CLMN, CLPTM1L, CLU, CMPK1, CMPK2, COL14A1, COL25A1, CP, CX3CR1, DCAF12, DCXR, DDI2, DMBT1, DNAJC10, DTX3L, DUOX2, DUSP10, ECM1,
EFHD2, EGF, EHD1, EIF2AK3, EIF6, ELF3, EPCAM, EPGN, EPS8L3, ERN2, EXOC4, EYA2, FA2H, FAM135A, FANCF, FLNB, FLT4, FUCA1, FUCA2, GALNT12, GALNT14, GALNT3, GALNT4, GALNT5, GAPDH,
GCNT3, GFRA1, GIPC2, GJB2, GNS, GP2, GPA33, GPR155, GPR15LG, GPR179, GPX2, GRN, GSTO1, HDLBP, HES6, HEXA, HK2, HPSE2, HSD11B2, IFI27L2, IFI35, IFNB1, IGF2BP1, IGFALS, IGFBP5,
IKZF3, IL13RA1, IL18BP, INSRR, IRF6, IRF9, ITGAV, KCNH6, KIF5B, KRT6A, LAD1, LAMP2, LDHA, LDLRAD4, LGALS3BP, LMAN1L, LMOD2, LOC728743, LPCAT4, LRAT, LRG1, LRP10, LRP11, LRRIQ1, LSR,
LTK, LY6D, LY6E, LYPD8, MAP7D1, MDGA1, ME1, MEI1, MKRN2OS, MMP15, MST1R, MUC13, MUC19, MUC20, MYL12B, MYO1A, MYORG, MYOT, NCSTN, NEXMIF, NFE2L1, NFKBIE, NIPAL2, NOS2, OAS3,
PADI4, PAK1IP1, PARP14, PARP9, PCDH11X, PCDH8, PDK3, PDLIM1, PDXDC1, PFKL, PGAM1, PGCKA1, PGD, PGK1, PGLYRP1, PGM1, PHGR1, PI4K2B, PIERCE1, PILRA, PINLYP, PKM, PLA2G10, PLA2G1B, PLEKHB2,
PLET1, PMAIP1, PNMA8B, PRCD, PSMA1, PSMA5, PSMB8, PSME2, PTPRK, PTPRN2, QSOX1, RAB11A, RAB36, RAB3B, RAB44, RAP2B, RDH10, RGS4, RIPOR3, RNF128, RNF14, RNF180, RNF183, RSAD2, RTP4,
S100A1, SDCBP2, SEL1L3, SEMA6C, SEMA7A, SERINC2, SERINC3, SERPINB11, SGSM1, SH2D5, SHISA5, SLC12A8, SLC16A3, SLC26A4, SLC39A4, SLC44A4, SLC45A3, SLC60A1, SMOX, SORBS2, SOX4, SPDEF, SPINT1, SPTLC2, SRGN,
STAP2, STAT2, STX7, SULT1B1, SYNGR2, TALDO1, TAP1, TAPBP, TBC1D1, TCERG1L, TCIRG1, TEKT5, TESC, TFF3, TIGD5, TJP3, TLCD3A, TM9SF3, TMC4, TMC5, TMCC3, TMEM119, TMEM266, TMEM273, TMEM98,
TMPRSS2, TNIP3, TNK2, TP53INP2, TPD52, TPI1, TRIM10, TRIM15, TRIM31, TRIM6, TSPAN1, TSPAN14, TTC9, TWF1, TXNDC5, UGT8, USP18, UTS2R, VCP, VILL, WDR62, WEE2, WFDC2, XPNPEP1

Decreased expression (19):
- ABHD2 (abhydrolase domain containing 2, acylglycerol lipase)
- LDHB (lactate dehydrogenase B)
- TUBA1B (tubulin alpha 1b)
- USP37 (ubiquitin specific peptidase 37)
- ADD3 (adducin 3)
- IGF1R (insulin like growth factor 1 receptor)
- LRP4 (LDL receptor related protein 4)
- SOD1 (superoxide dismutase 1)
- MLLT6 (MLLT6, PHD finger containing)
- LMOD1 (leiomodin 1)
- SIK1 (salt inducible kinase 1)
- ZNRF3 (zinc and ring finger 3)
- RPSA (ribosomal protein SA)
- EIF4B (eukaryotic translation initiation factor 4B)
- NDRG2 (NDRG family member 2)
- RORC (RAR related orphan receptor C)
- ALDH2 (aldehyde dehydrogenase 2 family member)
- RPS2 (ribosomal protein S2)
- CYP4V2 (cytochrome P450 family 4 subfamily V member 2)

Gene list: GSE174383_4_v_7_ly6d_mouse
k8y hs ly6d+ cells age 4 months post tamoxifen condition hormone sensitive pten wt subpopulation p3 yfp+ luminal prostate yfp+ly6d+ population vs k8py hs ly6d+ cells age 4 months post tamoxifen condition hormone sensitive pten ko subpopulation p1 yfp+ luminal prostate yfp+ly6d+ population (RummaGEO, )
Study: GSE174383
Link: https://rummageo.com/term-search?q=GSE174383
